Benproperine (phosphate)_SW480
Homo sapiens, Harmonizome dataset Tahoe Therapeutics Tahoe 100M Perturbation Atlas

Benproperine (phosphate) perturbation in SW480 cell line (Tahoe Therapeutics)

Set type: drug perturbation
Association: gene-drug perturbation associations by differential expression of gene following drug perturbation
Measurement: gene expression by RNA-seq

Increased expression (100):
KRT8, AKAP12, PHLDA1, CDH13, HSP90AA1, KRT18, ITGA6, TMSB10, HSPD1, IGFBP3, FLNB, CCND1, PPFIBP1, ANO1, HSPA5, YWHAE, BIRC6, SDK1, PCBP2, FTH1, SLC2A1, ETNK1, ESYT2, PTPRN2, TPM4,
GPRC5A, GMDS, HMGA1, RPL35A, MRPS6, ERO1A, NAV2, SMURF1, PTPRJ, UBA6, INSIG2, GNPDA1, ENO1, ARHGAP12, TNIK, RPL23, ITGB4, SLC1A5, SLC5A3, OLA1, FUT8, HSP90AB1, S100A6, PSD3, UGCG,
VDAC1, SLC25A36, CYP51A1, RAP1B, PLIN2, MED13L, FBXW7, GLS2, KRT5, FNDC3B, RASA3, NUP58, EPB41L4A, PSMD14, HNRNPA3, AFDN, VIM, PELI1, OSBPL3, RAB6A, SPDYA, SCD, TMSB4X, CTNNA3, UBE2E1,
TMEM41B, DDIT4, BAIAP2L1, RAB1A, SPNS2, FHIP1A, MEMO1, ECT2, COPA, PPARG, SSR3, RAD23B, PTPN12, ZBTB7C, ANXA2, PAN3, PDE10A, WDR45B, RASGRF2, LSAMP, GARS1, FN1, TRA2A, ZFPM2, TRAF3

Decreased expression (100):
NKD1, ITPR2, GAPDH, ROBO2, SYT1, LMO7, RPS2, DSPP, TNS3, RPS6, SLC2A3, MAN1A1, ROBO1, ATXN1, MKI67, RPL26, AKAP9, CEMIP2, MYH9, SNTB1, PROX1, YAP1, RBM39, BPTF, NPM1,
DST, PTPN14, AOPEP, BCL2L1, RPS3, KIZ, PCLO, EZR, MYCBP2, VGLL4, TTC3, CENPF, RPS12, EFNB2, NIPBL, WNK1, OXR1, TEAD1, RPL7, SEMA3A, HSPA8, ITGA2, RPL38, TAF1, TGFBR2,
HDAC4, RPS8, AXIN2, PABPC1, CSNK1A1, RUNX1, FAF1, PDE4D, NFATC3, ACTR2, RPS13, EIF3A, TPT1, ZBTB20, HUWE1, ARL15, CTNND1, SEPTIN9, RPL19, LRBA, STK4, RASSF6, PEAK1, EEF1A1, SESN3,
WWOX, RPL3, PCM1, PRRC2C, ATRX, BCAS3, H1-4, SPATA13, UTRN, NCEH1, RNF43, EIF4G2, GOLGB1, TXNIP, ARID1B, SMAD3, NCAPD2, RPL36A, ANO6, HDAC8, TTC17, ASPM, POLA1, MYH10, MBD5
